Gene list: GSE226249 5 V 1 PIRFENIDONE HUMAN
Species: Homo sapiens
Database: Enrichr library RummaGEO DrugPerturbations 2025
Study: GSE226249
Set type: genes differentially expressed after treatment with a drug or compound
Resource: https://rummageo.com/

Up-regulated or higher (287):
SERPINH1, LOXL2, TCEAL6, RPS4Y1, LRRN3, SLC17A9, PYCR1, IL7R, GATA2, SUMF2, EIF1AY, PTPRD, ANKRD29, CITED2, PLOD2, TRABD2A, NOG, CREB3L1, STAT6, VAMP8, ALDH1A1, ARL6IP5, GALE, KDELR3, MARCKS,
SALL1, TMEM119, USP9Y, CHI3L1, RGCC, EDNRB, RAB29, SULF1, PDPK1, CUTA, PEAR1, CASS4, CUL7, MCM7, PON2, FGFR1, RWDD2B, CLEC14A, PPFIBP2, SLC25A15, SCG2, IGF1, NR4A2, COL16A1, CCNH,
IFITM2, NPTX1, CDIP1, MRI1, MMAB, SLC39A6, GLRX, FLRT3, GPNMB, NLGN4Y, VDR, SERPINB9, RARB, FGF7, MYPN, GBE1, RPL39L, PPFIA4, THBS3, DKK1, PCDH10, CDK15, TCF12, RIPOR2, GYS1,
C14orf132, E2F2, CAMK2N1, ANKRD53, DCHS1, EFEMP1, GCNT1, PDHX, FSTL3, PDE10A, TCTA, BDKRB1, MCM5, NID2, DNASE1L1, RMDN1, ADIRF, TRO, DDX3Y, REXO5, NIPSNAP3A, FAM43A, TNS3, EHBP1L1, CD248,
TCEAL9, FKBP7, PDE4B, THY1, P4HA1, PAPSS2, ARLN, GALNT5, CC2D2A, RSPO3, OLFML2B, COTL1, CXCL12, LPIN3, PTPRF, HDGF, GPRC5B, FBLIM1, LOC112694756, MSRB2, ATP5MC3, SNX17, LMO4, PDE3A, SMAD3,
MMP12, RPL3, ZFP36L2, INHBA, PLEKHG2, SOS1, SPOCD1, DPP4, IGFBP4, CDCA7, CUL4B, SERPINB1, HERC4, ANKRD33B, BDNF, OST4, COL5A2, CYB561, LMNB2, NFATC4, MFAP2, UGP2, HSP90B1, SHC4, RSPO4,
LAMA4, ANXA1, THBS2, PPIF, STC2, OLR1, UTY, PDE4D, ELL2, SMIM43, ZFY, GPRC5A, SERINC2, HNRNPLL, TFPI, ATP1A4, HSD17B2, HSD11B1, CDK2AP1, SHISA3, RNF207, KCNK2, CTTN, GLMN, DNAJC8,
MGST1, AWAT2, PTGES, HSDL2, HEPH, CPE, PAPPA, MASP1, CYP1B1, MECOM, S100A4, ANO4, RPL12, PFKP, MAOB, AHRR, RHOBTB3, ADGRG6, WARS2, EIF3C, CPM, TNFRSF19, CIRBP, PM20D1, SNTB1,
KRT7, IGSF10, KCTD7, ADAMTS5, EPAS1, NYNRIN, DCTN1, NPRL3, CYGB, TNFRSF21, CHGA, DHRS3, IRS1, H6PD, POSTN, CARMIL1, CABLES1, LSAMP, RDH10, CCND2, TCF21, ACVRL1, LOXL3, GLMP, LDHB,
MFGE8, TMEM9, TRAF4, ABCA8, HNRNPDL, SLC39A10, ALDH1A3, CLIP3, TMEM106A, BPNT1, SERPINF1, LAYN, SLC43A3, RPL29, GNAI1, ABHD17C, ADM, ADAMTS1, CFH, PLPP3, SCN2B, PDE7B, RND3, RBBP4, OLFML3,
TCIM, CHML, ERLN, CTSC, CHD3, SCML1, MCM3, CRABP2, SHISAL1, S100A6, CDH11, CCL2, CAV1, KDM5D, DTX4, PRL, RPS5, RCC2, HLA-B, FAM167A, NRP2, EOGT, COL11A1, PBX1, SLC16A7,
PCDH18, BDKRB2, TCEAL8, CHMP2A, HIF1A, AMY2B, NUAK2, ECM1, RPL19, EFEMP2, SLC38A5, HYI

Down-regulated or lower (1572):
A2M, ABCA3, ABCA7, ABCB1, ABCG5, ABHD15, ABHD2, ABHD3, ABI1, ABL1, ABL2, ABR, ACACB, ACER3, ACOT7, ACOT9, ACSL1, ACSL3, ACTN2, ACTR5, ADAM12, ADAM23, ADAMTS3, ADAMTSL1, ADCK2,
ADCY1, ADCY8, ADCY9, ADGRA3, ADGRB2, ADGRL4, ADIPOR2, ADNP, ADNP2, ADTRP, AFDN, AFG2B, AFG3L2, AGAP1, AGPAT3, AHCTF1, AHCYL2, AHSA1, AIDA, AK1, AK5, AKAP11, AKR7A2, AKT1, AKT3,
AKTIP, ALDH9A1, AMIGO2, AMOTL1, ANKFY1, ANKH, ANKLE2, ANKRD13A, ANKRD18B, ANKRD26, ANKRD40, ANKRD44, ANKRD50, ANKRD54, ANKRD9, ANO6, AP1S2, AP3M1, AP3M2, AP3S2, AP4E1, APBA1, APBA2, APCDD1, APCDD1L,
APPL2, ARF3, ARF6, ARHGAP19, ARHGAP22, ARHGAP25, ARHGAP31, ARHGAP35, ARHGAP42, ARHGAP44, ARHGDIB, ARHGEF10, ARHGEF11, ARHGEF40, ARHGEF6, ARID1B, ARID2, ARK2N, ARL15, ARL17B, ARPC1A, ARPC5L, ARPP19, ASAP2, ASDURF,
ASF1B, ASNS, ATE1, ATF7, ATG12, ATG16L2, ATG2B, ATG5, ATP10A, ATP11A, ATP11B, ATP9A, ATPAF1, ATRNL1, ATXN7, AURKB, AUTS2, AXL, B3GALNT1, B3GLCT, B4GALNT1, B4GALT3, B4GALT6, B4GAT1, BACE1,
BBS2, BBX, BCAP29, BCAT1, BCDIN3D, BCL2L11, BCL7A, BCL7B, BDP1, BEND6, BEND7, BHMT2, BICD1, BIRC3, BLM, BLOC1S5, BLTP3A, BLVRA, BMAL2, BMPR1A, BMPR2, BNC1, BOC, BOD1L1, BPTF,
BRCA2, BRD2, BRD7, BRI3BP, BRINP3, BRIP1, BRPF3, BTAF1, BTBD1, BTBD10, BTBD9, BUB1, C12orf56, C17orf75, C18orf54, C22orf23, C2CD2, C5orf34, C6orf136, C6orf62, CABIN1, CACUL1, CACYBP, CADPS, CADPS2,
CALCOCO2, CALM1, CAMK1, CAMSAP1, CAMSAP2, CAPN2, CAPN7, CAPRIN2, CASC3, CASD1, CBL, CCDC149, CCDC3, CCDC69, CCDC92, CCM2, CCNI, CCNY, CCPG1, CCSER2, CCT4, CCT6A, CCZ1B, CD4, CD47,
CD58, CD59, CD9, CD99L2, CDC16, CDC42BPA, CDC42BPB, CDC5L, CDCA5, CDH13, CDH4, CDK12, CDK8, CDO1, CDYL, CEBPZ, CELF1, CELSR1, CELSR2, CENPK, CENPN, CEP104, CEP120, CEP128, CEP15,
CEP170B, CEP290, CEP57L1, CEP78, CEP83, CEP85, CERK, CERS6, CFDP1, CFHR3, CGNL1, CHIC2, CHKA, CHMP7, CHORDC1, CHRAC1, CHRNB3, CHRNE, CHST11, CHSY3, CIAO1, CITED4, CKAP2L, CKS2, CLASP2,
CLCN2, CLDN12, CLDN20, CLDN4, CLIC4, CLN8, CLPB, CLSTN1, CLTC, CLU, CMC2, CMSS1, CMTM3, CMTM4, CMTR2, CNOT11, CNPPD1, CNRIP1, CNTN4, COA1, COG5, COL4A6, COPS3, CORIN, CORO1C,
CORO2B, COX11, COX20, CPNE3, CPOX, CPSF6, CREB5, CROT, CRYL1, CSE1L, CSGALNACT2, CSMD2, CSRNP1, CSRNP2, CSTF2, CTDSPL2, CTPS1, CTSZ, CUL2, CUL3, CYP4V2, DAG1, DARS2, DCAF10, DCPS,
DCTN4, DCTN5, DDI2, DDIAS, DDX11, DDX3X, DDX51, DDX59, DDX6, DDX60, DDX60L, DEGS1, DEK, DEMA1, DENND2C, DENND4A, DENND4C, DENND5A, DENND6A, DENR, DES, DGKA, DGKD, DGKG, DHCR24,
DHFR2, DHRS7, DHX29, DIAPH2, DIP2B, DIS3L, DISP1, DLG1, DLG5, DLGAP4, DMGDH, DMTF1, DMXL2, DNAJA1, DNAJB1, DNAJB6, DNAJC5, DNAJC7, DNAJC9, DNM1L, DNM2, DOCK9, DOK5, DOP1B, DPP9,
DPY19L1, DR1, DSG2, DTL, DUSP16, DUSP18, DUSP3, DUSP7, DYM, DYNC1I1, DYNC1LI1, DYNLL2, DYRK2, E2F7, ECHDC3, ECPAS, EDEM1, EED, EEIG1, EFCAB14, EFL1, EFR3B, EGFLAM, EGFR, EGR1,
EHD4, EIF1, EIF1AX, EIF2AK4, EIF4E3, EIF4G2, EIF5, ELAVL1, ELFN2, ELK4, ELOA, ELOVL1, ELOVL6, EML1, EML5, ENC1, ENDOD1, ENPP1, ENSA, ENTPD6, EP400, EPB41L1, EPB41L3, EPB41L5, EPHB1,
EPHB2, EPN2, EPS15, EPS15L1, ERAP2, ERC1, ERC2, ERCC4, ERCC6L, ERG, ERLEC1, ERMP1, ERO1A, ESCO2, ESF1, ESPNL, ETFDH, ETV3, EVA1A, EXOC2, EXOC6B, EXT2, EZR, FAF1, FAM120A,
FAM149A, FAM161A, FAM168A, FAM168B, FAM169A, FAM171B, FAM219A, FAM220A, FAM222B, FAM91A1, FANCA, FANCI, FANCM, FARP1, FBXL14, FBXL17, FBXO27, FBXO3, FBXO33, FBXO45, FBXO48, FCGR2C, FCHSD2, FCRLB, FEM1C,
FEN1, FER, FERMT1, FGFR3, FHDC1, FKBP5, FKRP, FLNC, FMNL3, FMO1, FNDC4, FNTA, FOCAD, FOS, FOSB, FOSL1, FOXC2, FOXD1, FOXE1, FOXG1, FOXJ2, FOXL1, FOXO6, FOXP1, FOXP4,
FPGT, FRMD5, FTSJ1, FURIN, FUT8, FXR2, FYRD1, FZD1, FZD8, G3BP1, GABARAPL2, GABBR1, GABBR2, GALNT10, GALNT12, GALNT18, GALNT6, GALNT9, GATAD1, GATC, GBA2, GCC1, GCFC2, GCLC, GDE1,
GEN1, GFOD1, GFPT2, GINM1, GINS3, GJA3, GJD3, GKAP1, GLCCI1, GLE1, GLI3, GLO1, GLRB, GLTP, GLYR1, GMNN, GNA12, GNA13, GNB5, GNE, GNG2, GNL3, GNPAT, GNPDA1, GNPNAT1,
GNPTAB, GOLIM4, GOLM1, GOLM2, GOT2, GPAT4, GPATCH11, GPATCH2L, GPD1L, GPN1, GPN3, GPR137B, GPR137C, GPR180, GRB10, GRID1, GRIN2A, GSK3B, GSTM3, GSTT1, GTF2H2, GTF2H2C, GTF3A, GTPBP3, GUSB,
GXYLT1, H1-0, H3-3B, HACD2, HADHA, HAGH, HAPSTR1, HAT1, HAUS3, HAUS6, HBEGF, HCFC1, HDGFL3, HEATR5B, HECTD1, HECTD4, HECW1, HERC1, HERC5, HERC6, HEXB, HGSNAT, HHAT, HINT3, HIP1,
HIPK2, HIVEP2, HMCN2, HMGA1, HMGA2, HMGB1, HMGXB4, HNRNPR, HOMER2, HOXB2, HOXB6, HPSE2, HSP90AA1, HSPA4L, HSPA8, HSPB7, HSPB8, HSPH1, HTATSF1, HTRA1, HTRA2, HUS1, IARS2, ICE1, ICE2,
ICMT, IDH1, IDH3A, IDI1, IER2, IER3, IER5, IFI44, IFIT1, IFIT2, IFIT3, IFIT5, IFRD1, IFT88, IGF2BP1, IGFBP7, IGIP, IL17D, IL31RA, ILRUN, INA, INPP4A, INPP5A, INTS10, INTS15,
INTS8, IPO7, ISG15, ITGA3, ITGA6, ITGB5, ITPR2, ITSN2, JCAD, JMJD1C, JUN, KANK2, KAT2B, KATNBL1, KBTBD8, KCMF1, KCNA3, KCNH8, KCNMA1, KCNQ5, KCNS3, KCTD2, KDELR2, KDM1B, KDM5A,
KDM5C, KDM6A, KDSR, KHNYN, KIAA0319L, KIAA0513, KIAA0930, KIAA1549, KIAA1549L, KIAA1671, KICS2, KIDINS220, KIF13A, KIF13B, KIF20B, KIF21A, KIF3B, KIF7, KLC1, KLF10, KLF13, KLF2, KLF3, KLF7, KLHDC10,
KLHL2, KLHL36, KLHL42, KMT2C, KNL1, KPNA4, KPNA6, KREMEN1, KRT15, KTN1, L2HGDH, LAMB3, LARGE1, LARP6, LATS1, LEF1, LEMD2, LIAT1, LIN54, LMTK2, LNPK, LOC107987479, LONP2, LONRF1, LOXL1,
LPGAT1, LRBA, LRCH1, LRFN5, LRIF1, LRP11, LRP12, LRPAP1, LRRC15, LRRC57, LRRC58, LRRFIP1, LRRK2, LTBP3, LTN1, LUZP1, LY96, LYSET, LZTS1, MACO1, MACROH2A1, MAF1, MALL, MALT1, MAML3,
MAMLD1, MAN1A2, MAN2A2, MANEA, MAP1LC3B, MAP2K3, MAP3K2, MAP3K20, MAP3K4, MAP4, MAPK1, MAPK8, MAPK8IP1, MAPK9, MAPKBP1, MARCHF3, MARCHF4, MARF1, MARK2, MARK3, MARS1, MAST2, MAT2A, MBD4, MCM3AP,
MCM9, MCTP1, MCUB, MCUR1, MEAF6, MEAK7, MED13L, MED21, MEF2A, MEGF9, MELK, MERTK, METTL14, METTL16, METTL27, MEX3C, MFAP4, MFHAS1, MFN1, MFSD11, MFSD2B, MGA, MGAT4B, MGLL, MICAL2,
MICAL3, MICALL1, MICOS10-NBL1, MICU2, MIER3, MIF4GD, MINPP1, MLKL, MLXIP, MMP1, MMP10, MMP14, MOB1A, MOB3A, MORC3, MPRIP, MPZ, MRE11, MRPL10, MRPS6, MSH3, MSN, MSX1, MT1A, MT1H,
MT2A, MTCL2, MTERF3, MTIF2, MTMR1, MTMR12, MTOR, MTSS1, MUL1, MYD88, MYEF2, MYH16, MYO1B, MYO5A, MYO6, MYO9A, MYO9B, NAB2, NAE1, NALCN, NAP1L3, NAV2, NAV3, NBEA, NBEAL2,
NBPF1, NBPF10, NBPF11, NBPF20, NBPF26, NBPF8, NCAM1, NCAPD3, NCAPH2, NCBP2, NCBP3, NCF2, NCKAP1, NCOA1, NCOA3, NCOA5, NCOA6, NCOR1, NCS1, NDFIP1, NDUFAF1, NDUFV3, NECTIN1, NEDD1, NEIL3,
NEK1, NEK4, NETO2, NFAT5, NFE2L3, NFKB1, NIBAN1, NIN, NIPA1, NIPSNAP2, NKX3-1, NOP9, NOPCHAP1, NOTCH2, NPAS2, NPHP4, NPLOC4, NPTXR, NR2C2, NRGN, NRIP3, NSD2, NSD3, NSMAF, NT5DC3,
NT5E, NT5M, NTN5, NUP107, NUP155, NUP188, NUP205, NUP43, NUP50, NXPE3, OFD1, OGA, OGDH, OGT, OIT3, OLA1, OLFM1, OLFML2A, OPN3, OR4E2, OR56A1, ORAI1, ORC6, OSBPL11, OSBPL1A,
OSBPL6, OSTF1, OTUD6B, OTUD7B, P3H2, P4HA2, PABPC1, PABPC4, PACC1, PAGR1, PALM2AKAP2, PANK3, PAPOLA, PAPSS1, PARD3, PARP14, PARP4, PATL1, PAX6, PAX9, PAXBP1, PBX3, PCBP3, PCCB, PCDHB11,
PCDHGC5, PCID2, PCNX1, PCNX4, PCOLCE2, PCYOX1, PDCD6IP, PDE12, PDE6D, PDGFC, PDK3, PDLIM3, PDPK1, PDSS2, PDXK, PDZD2, PDZD8, PERP, PET117, PFN2, PGBD1, PGM2, PGR, PHC2, PHF20L1,
PHF3, PHGDH, PHKA1, PHKB, PHLPP2, PHTF1, PI4KA, PIAS3, PIEZO1, PIGH, PIGN, PIGX, PIK3CB, PINK1, PITPNB, PITPNM3, PITRM1, PIWIL4, PKIA, PKN1, PKNOX1, PKP1, PKP4, PLA2G15, PLAUR,
PLCB4, PLEKHA1, PLEKHA3, PLEKHA8, PLEKHJ1, PLEKHM3, PLK4, PLPP6, PLS3, PLXNA4, PLXNC1, PMAIP1, PMEPA1, PNO1, PNPLA8, PNRC2, POC1B, PODXL, POFUT1, POGK, POGLUT1, POLE3, POLK, POLR2A, POLR2H,
POLR3A, POLR3E, POLRMT, POM121, POM121C, POMT2, POPDC3, POU2F1, PPA1, PPARA, PPFIBP1, PPID, PPM1L, PPP1CC, PPP1R13B, PPP1R15B, PPP2R3A, PPP2R3C, PPP2R5A, PPP2R5E, PPP4R3B, PPP6R3, PPTC7, PRDM4, PRKAA2,
PRKAG1, PRKAR2A, PRKAR2B, PRKCA, PRKD3, PRNP, PROCR, PRPF38B, PRR11, PRR14, PRRC2A, PRRC2B, PRSS3, PSMD1, PSMD2, PSMD3, PSMD6, PSME1, PTBP1, PTEN, PTGER2, PTGES2, PTGES3, PTGFR, PTHLH,
PTK2, PTPDC1, PTPN1, PTPN11, PTPN21, PTPN3, PTPN4, PTPRA, PTPRG, PTPRU, PTTG1IP, PUDP, PURA, PWWP2A, PXDN, PYGB, PYGO2, QDPR, QSER1, QSOX2, QTRT2, R3HDM1, R3HDM2, RAB10, RAB11FIP3,
RAB11FIP5, RAB12, RAB15, RAB2B, RAB38, RAB3IP, RAB4A, RABEP1, RABGAP1L, RABGEF1, RABGGTB, RABIF, RAD23A, RAD54B, RAD54L, RALB, RALGAPA1, RALGAPB, RALGPS1, RALY, RANBP17, RAP1GAP2, RAP2B, RAPGEF1, RAPGEF3,
RAPGEF6, RASIP1, RB1, RBBP5, RBFOX2, RBM14-RBM4, RBM15, RBM34, RBM46, RC3H2, RCBTB1, RDH14, RDX, RECQL, REEP1, REEP3, REEP5, RELB, RELCH, RELN, REPS1, RETREG2, RFLNB, RFTN1, RGPD1,
RGS10, RGS17, RGS20, RHOB, RHOBTB2, RHPN2, RIC8B, RICTOR, RIMS1, RIPK1, RIPK2, RMC1, RNASE3, RNF13, RNF135, RNF139, RNF149, RNF169, RNF19A, RNF19B, RNF220, RNF40, RNF6, RPF1, RPL22L1,
RPL9, RPS4X, RPS6KA3, RPS6KB1, RPUSD4, RRAGC, RRAS, RRM1, RRM2, RRM2B, RRP1B, RSAD1, RSPRY1, RSRC1, RTCA, RTN3, RTN4, RTTN, RUBCN, RUFY1, RUFY2, RUNX1, S100A10, SACS, SAE1,
SAMD4A, SAMD4B, SAMD8, SAMD9, SAMHD1, SAP130, SAP30L, SCAMP2, SCAMP5, SCARA3, SCARB2, SCCPDH, SCD5, SCN8A, SCRN1, SCYL2, SEC14L1, SEC14L3, SECISBP2, SELENON, SELPLG, SEMA3F, SEMA4F, SEMA5A, SEMA7A,
SENP2, SEPTIN6, SERPINC1, SERPINE1, SERTAD1, SERTAD4, SETBP1, SETD3, SFMBT2, SFT2D2, SFXN5, SGMS2, SGPP1, SH3BP5L, SH3RF1, SHOX2, SHPK, SIPA1L3, SIRT2, SKA1, SKA3, SLC12A2, SLC12A6, SLC16A8, SLC1A3,
SLC1A4, SLC20A2, SLC23A1, SLC25A17, SLC25A21, SLC25A39, SLC25A43, SLC25A44, SLC25A5, SLC27A4, SLC30A4, SLC35A3, SLC35B4, SLC35E4, SLC41A2, SLC46A3, SLC49A4, SLC5A3, SLC5A4, SLC6A17, SLC6A4, SLC6A6, SLC7A1, SLC7A2, SLC9A1,
SLC9A9, SLC9D1, SLCO3A1, SLF1, SLF2, SLK, SLTM, SMAD7, SMAP2, SMC1A, SMC4, SMC6, SMCHD1, SMCR8, SMG5, SMIM14, SMIM19, SMOC1, SNAPIN, SNCAIP, SNED1, SNPH, SNX14, SNX2, SNX25,
SNX27, SNX29, SNX6, SOAT1, SOCS4, SOD1, SORL1, SOS1, SP100, SPAG1, SPAG9, SPATS2, SPDL1, SPECC1, SPESP1, SPINDOC, SPIRE1, SPOCK1, SPOPL, SPPL2A, SPRYD3, SPTLC2, SQLE, SQOR, SRD5A1,
SREBF2, SRGAP2, SRPK1, SRRD, SRSF2, SRSF4, SRXN1, SSR3, ST3GAL3, STAM2, STARD3NL, STARD7, STEEP1, STIM1, STIMATE, STIP1, STK17B, STK24, STK35, STK39, STK4, STMN3, STN1, STRIP2, STS,
STX1A, STX2, STX8, STXBP1, STXBP5, SUCO, SUDS3, SUN1, SUSD4, SUSD5, SVIL, SYAP1, SYCE1, SYNE2, SYNGAP1, SYNJ2, SYNM, SZRD1, TAB2, TACC2, TAF4, TAF4B, TAF8, TANGO2, TAOK3,
TARBP1, TARS3, TASOR, TBC1D1, TBC1D12, TBC1D14, TBC1D16, TBC1D3D, TBC1D5, TBC1D9, TBC1D9B, TBCD, TBX3, TBXAS1, TCF19, TCP1, TDRD1, TDRD3, TEC, TEK, TENM4, TENT4A, TENT4B, TEP1, TEX2,
TFAM, TFDP1, TGFBRAP1, THNSL2, THUMPD1, TICRR, TJP1, TJP2, TK2, TLK1, TLR6, TMED8, TMEM106C, TMEM109, TMEM117, TMEM127, TMEM131, TMEM170A, TMEM176B, TMEM179, TMEM181, TMEM184C, TMEM185B, TMEM245, TMEM41A,
TMEM44, TMEM64, TMOD2, TMX4, TNFAIP3, TNFRSF11A, TNFRSF12A, TNIP2, TNKS, TNKS2, TNPO3, TNRC6C, TNXB, TOP2B, TOX2, TPD52L2, TPM3, TPST2, TRAF3, TRAF6, TRAK1, TRAPPC10, TRAPPC9, TRIM2, TRIM4,
TRIM44, TRIM68, TRIP11, TRMT1L, TRMT2B, TRMT61B, TRNP1, TRPC1, TRPM7, TSC22D1, TSHZ1, TSPAN3, TSPAN33, TSPAN5, TTC14, TTC21B, TTC23, TTC4, TTC7B, TTF2, TTL, TTLL7, TUBA1C, TUBB4B, TUBB6,
TUBG1, TUBGCP3, TUBGCP4, TUT4, TUT7, TWF1, TXLNG, UAP1, UBA2, UBA6, UBASH3B, UBE2D2, UBE2D4, UBE2E3, UBE2F, UBE2J1, UBE3A, UBE3B, UBL3, UBQLN1, UBR1, UBR2, UBR3, UBR7, UBXN4,
UCHL3, UHMK1, ULK2, UNC13B, UPF2, URB2, URI1, USP12, USP13, USP36, USP40, USP48, USP7, UST, VAC14, VANGL1, VASH1, VMP1, VPS13A, VPS26B, VPS36, VPS4A, VPS50, VPS54, VPS8,
VRK1, VWA8, WASHC2C, WASHC4, WASHC5, WDFY2, WDR26, WDR37, WDR7, WFIKKN1, WNK1, WNK4, WNT5B, WRN, WWC3, WWP1, XPA, XPO1, XPO7, XPOT, XPR1, XRCC2, XTBD1, XYLB, YEATS4,
YLPM1, YWHAH, YWHAZ, ZBED4, ZBED5, ZBTB11, ZBTB21, ZBTB44, ZC3H10, ZC3HAV1, ZCCHC14, ZCCHC4, ZDHHC18, ZDHHC21, ZDHHC6, ZFAND1, ZFP1, ZFR, ZFX, ZHX1, ZHX3, ZNF142, ZNF175, ZNF212, ZNF266,
ZNF318, ZNF333, ZNF385D, ZNF451, ZNF518B, ZNF607, ZNF624, ZNF672, ZNF678, ZNF696, ZNF703, ZNF706, ZNF79, ZNF83, ZNF853, ZNRF3, ZSWIM5, ZWILCH, ZWINT, ZXDC, ZYG11B, ZZEF1
